Gene set: GW 501516
Species: Homo sapiens
Database: Harmonizome dataset DeepCoverMOA Drug Mechanisms of Action
Description: An aromatic ether that is phenoxyacetic acid in which the phenyl group is substituted at position 2 by a methyl group and at position 4 by a (1,3-thiazol-5-ylmethyl)sulfanediyl group, and in which the 1,3-thiazolyl group is substituted at positions 2 and 4 by p-trifluoromethylphenyl and methyl groups, respectively. (Chemical Entities of Biological Interest Ontology, CHEBI_73726)
Link: https://pubchem.ncbi.nlm.nih.gov/compound/9803963
Set type: drug perturbation
Association: gene-small molecule associations by differential expression of gene following small molecule perturbation
Measurement: protein expression by mass spectrometry

High expression (100):
- ANGPTL4 (angiopoietin like 4)
- GREB1 (growth regulating estrogen receptor binding 1)
- ABCA13 (ATP binding cassette subfamily A member 13)
- ZNF100 (zinc finger protein 100)
- ACAA2 (acetyl-CoA acyltransferase 2)
- CCDC112 (coiled-coil domain containing 112)
- ZNF696 (zinc finger protein 696)
- CPT1A (carnitine palmitoyltransferase 1A)
- TTLL4 (tubulin tyrosine ligase like 4)
- PFKFB1 (6-phosphofructo-2-kinase/fructose-2,6-biphosphatase 1)
- DTX2 (deltex E3 ubiquitin ligase 2)
- ELAC1 (elaC ribonuclease Z 1)
- TP53I3 (tumor protein p53 inducible protein 3)
- PLAUR (plasminogen activator, urokinase receptor)
- STC2 (stanniocalcin 2)
- ZNF496 (zinc finger protein 496)
- CEP72 (centrosomal protein 72)
- COX10 (cytochrome c oxidase assembly factor heme A:farnesyltransferase COX10)
- CRCP (CGRP receptor component)
- ZSCAN25 (zinc finger and SCAN domain containing 25)
- COL13A1 (collagen type XIII alpha 1 chain)
- ZNF480 (zinc finger protein 480)
- ENO1 (enolase 1)
- SLC25A20 (solute carrier family 25 member 20)
- ECH1 (enoyl-CoA hydratase 1)
- ABCC9 (ATP binding cassette subfamily C member 9)
- FOXM1 (forkhead box M1)
- ZNF92 (zinc finger protein 92)
- ZNF691 (zinc finger protein 691)
- TRPM7 (transient receptor potential cation channel subfamily M member 7)
- H3C1 (H3 clustered histone 1)
- AUNIP (aurora kinase A and ninein interacting protein)
- ITFG2 (integrin alpha FG-GAP repeat containing 2)
- TTC39A (tetratricopeptide repeat domain 39A)
- CDCA3 (cell division cycle associated 3)
- COX16 (cytochrome c oxidase assembly factor COX16)
- DOCK3 (dedicator of cytokinesis 3)
- ZNF101 (zinc finger protein 101)
- DYNC2LI1 (dynein cytoplasmic 2 light intermediate chain 1)
- PRKAA2 (protein kinase AMP-activated catalytic subunit alpha 2)
- MEX3C (mex-3 RNA binding family member C)
- FBXO46 (F-box protein 46)
- NOP10 (NOP10 ribonucleoprotein)
- CEP63 (centrosomal protein 63)
- FAM110C (family with sequence similarity 110 member C)
- KCNK5 (potassium two pore domain channel subfamily K member 5)
- COQ4 (coenzyme Q4)
- ALMS1 (ALMS1 centrosome and basal body associated protein)
- RPL37 (ribosomal protein L37)
- PABPC1 (poly(A) binding protein cytoplasmic 1)
- MTA1 (metastasis associated 1)
- RPL37A (ribosomal protein L37a)
- MYC (MYC proto-oncogene, bHLH transcription factor)
- DYNLT2B (dynein light chain Tctex-type 2B)
- RBPJL (recombination signal binding protein for immunoglobulin kappa J region like)
- GOLGA4 (golgin A4)
- EPN3 (epsin 3)
- CFAP97 (cilia and flagella associated protein 97)
- TRIM7 (tripartite motif containing 7)
- SCAND1 (SCAN domain containing 1)
- CCNQ (cyclin Q)
- C6orf132 (chromosome 6 open reading frame 132)
- ZNF169 (zinc finger protein 169)
- PLK1 (polo like kinase 1)
- RAB5IF (RAB5 interacting factor)
- SET (SET nuclear proto-oncogene)
- POMT1 (protein O-mannosyltransferase 1)
- SOX7 (SRY-box transcription factor 7)
- ARHGEF4 (Rho guanine nucleotide exchange factor 4)
- PHF19 (PHD finger protein 19)
- RARA (retinoic acid receptor alpha)
- WDR90 (WD repeat domain 90)
- UNC13D (unc-13 homolog D)
- ERICH5 (glutamate rich 5)
- YY1AP1 (YY1 associated protein 1)
- ZNF2 (zinc finger protein 2)
- LYRM4 (LYR motif containing 4)
- CPAP (centrosome assembly and centriole elongation protein)
- PCSK6 (proprotein convertase subtilisin/kexin type 6)
- ZNF724 (zinc finger protein 724)
- COQ10B (coenzyme Q10B)
- EXO1 (exonuclease 1)
- IMPA2 (inositol monophosphatase 2)
- AMD1 (adenosylmethionine decarboxylase 1)
- MUS81 (MUS81 structure-specific endonuclease subunit)
- MKX (mohawk homeobox)
- GALNT14 (polypeptide N-acetylgalactosaminyltransferase 14)
- KLHL27 (kelch like family member 27)
- MCM10 (minichromosome maintenance 10 replication initiation factor)
- RTEL1 (regulator of telomere elongation helicase 1)
- PDSS1 (decaprenyl diphosphate synthase subunit 1)
- SMURF2 (SMAD specific E3 ubiquitin protein ligase 2)
- GEN1 (GEN1 structure-specific endonuclease)
- NECTIN3 (nectin cell adhesion molecule 3)
- LRRC45 (leucine rich repeat containing 45)
- MYO15B (myosin XVB)
- RBM4B (RNA binding motif protein 4B)
- MLLT6 (MLLT6, PHD finger containing)
- ASPHD2 (aspartate beta-hydroxylase domain containing 2)
- LSM14B (LSM family member 14B)

Low expression (96):
ARG2 METTL26 NR1D2 KIAA0825 FTL AGTPBP1 BLZF1 OSMR SLC38A7 IFI30 TINAGL1 GRAMD4 SYNE3 CYP1A1 GSTM5 C4BPA ACTB MCRIP2 CBLC IRGQ GRB14 GRHL1 GPRC5C FTH1 TULP4
NENF F13A1 CCDC158 FAM76A SH3BGRL2 PIH1D1 SLC16A6 PDP2 MAFF RASAL1 FBXW2 FURIN PPP1R2B APLF CSTF2 PAIP2 ABAT PGPEP1 CRIM1 CDKN1A S100A14 TMOD1 ABHD2 CLCN6 KCTD12
IER3IP1 PRR5 APOE STK17A STAB1 HEMK2 GON7 CTSL SNRPF GIN1 FBXL15 UBQLN1 DHRS13 PNPLA2 CD320 ABLIM2 LRP10 BCLAF3 PRG4 ABHD13 LMBRD1 ATP6V0D1 NCAM1 MYL3 RABAC1
LGALS1 S100A11 CMC1 DBI LTBP3 APOB TPM4 TMEM263 MRC2 CLTB UBQLN2 LEPROTL1 RABEP1 DAAM1 FBXL14 ADCY10 DDX46 FBXL20 CKM FAM199X CLTA
